SOX3 KO MOUSE GSE53760 CREEDSID GENE 1668
Mus musculus, Enrichr library TF Perturbations Followed by Expression

Study: GSE53760
Set type: genes differentially expressed after knockdown, knockout, mutation or overexpression of the named gene
Resource: http://www.ncbi.nlm.nih.gov/geo/

Up-regulated or higher (342):
Aard Dcc Ablim2 Acta2 Actc1 Adcyap1r1 Adgra2 Adgrg1 Adgrl3 Ankzf1 Anxa1 Anxa2 Anxa3 Ap1g2 Ap3m2 Apcdd1 Arl4a Asap1 Ascl1 Atl1 Atoh8 Atp9a Bcap29 Bend6 Bmi1
Bmpr1b C1galt1 Cacna1g Cadps Calcrl Camk2a Ccdc184 Ccdc3 Ccdc40 Ccdc42 Ccdc60 Ccdc81 Ccn2 Cd46 Cd82 Cdc25b Cdc42ep1 Cdh6 Cdk5r2 Cdk6 Cdkn1c Cdkn2c Celf3 Celsr2 Ckb
Cldn1 Clmp Clstn2 Clvs1 Cmpk2 Col12a1 Colec12 Cp Cpa5 Cpe Cpm Creg1 Crhbp Csf1 Cspg5 Csrnp3 Ctdspl Ctnna2 Cx3cl1 Cxcr4 Daam2 Dab2 Dach1 Dchs1 Ddc
Ddr2 Dll1 Dtna Dtx4 Dzip1l Edn1 Ednrb Eeig2 Efnb3 En2 Enpp6 Entrep1 Epo Erbb4 Ets1 Eya1 F3 Fam163a Fam181a FAM183BP Fam72a Fat3 Fgfr3 Fkbp14 Fkbp7
Flrt2 Flt1 Folr1 Foxc2 Fsd1l Rufy3 Fzd10 Fzd3 Fzd9 Gal3st4 Galc Galnt13 Garem2 Gcnt4 Gfra2 Ghr Glra1 Glrb Gpm6a Gpm6b Gpsm2 Gpx3 Grem2 H19 Habp4
Hbegf Hcfc2 Hddc3 Heg1 Hhat Hoxb3 Hoxb8 Hs3st3a1 Hs6st2 Hspa4l Igdcc3 Irs1 Irx1 Itga3 Itgb8 Jam2 Kcnip1 Kdelr3 Kif26b Klhdc8a Lce3a Lhfpl6 Lifr Limch1 Lipg
Lmo3 Lonrf2 Lrrtm3 Lxn Ly6h Ly96 Mael Mal2 Man1c1 Map2 Map6 Map7d2 Ebf3 Masp1 Mef2c Mgat4a Mid2 Mir186 Mir675 Mir9-2 Mirlet7d Msrb3 Mylk Myo16 Naaa
Ncald Nell2 Nes Neto1 Neurod4 Nexn Nhlh1 Nhsl1 Npl Npnt Npr2 Nr2f1 Nr2f2 Nrarp Nrbp2 Nsg1 Nsg2 Nudt10 Nudt11 Olfm2 Id3 Ormdl1 P3h2 Pakap Pald1
Pard3b Parp8 Pax3 Pax7 Pcdh8 Pcdhb16 PCDHB17P PCDHB18P Pcdhb3 Pcolce Pcp4l1 Pde10a Pde8b Pdgfc Pdzd2 Phlda1 Pla2g4a Plxnc1 Pnoc Pou3f2 Pou3f3 Pou3f4 Ppfia4 Ppil6 Ppp1r17
Ppp4r4 Prex1 Prrx1 Ptgr3 Ptpn4 Ptprd Ptpro Ptprz1 Pwwp3b Rab3c Rai2 Rassf8 Raver2 Rbm24 Rbm48 Reep1 Rfx4 Rgs2 Rhob Rhobtb2 Rhoj Rhpn1 Rassf4 Rin3 Rps13
Rtn1 S1pr3 Samd4 Scube1 Sdc2 Sdc3 Sema3b Sema3c Sema3d Sema5b Sema6d Serping1 Sertad4 Sestd1 Sfrp2 Sfrp5 Sh2d3c Sh3bp1 Sh3pxd2a Shank1 Shisa3 Shisa9 Six1 Slc18a3 Slc30a4
Slc44a5 Slc8a3 Slit1 Slit2 Smim3 Smoc1 Snai2 Snap25 Sncaip Sorbs2 Sorcs3 Sox9 Srgap1 Sst St6galnac5 St8sia1 St8sia2 St8sia4 Stk32c Stox1 Stox2 T Tagln Tagln3 Tbx15
Tead4 Tecrl Tex35 Tfap2b Tfpi Tgfb2 Tgfb3 Tgfbi Thbs2 Timcc Timp3 Tlcd4 Tll1 Tmem123 Tmem132c Tmem35a Tmtc2 Tnc Tnfaip6 Tns2 Tox3 Tppp3 Tril Trim2 Trim9
Trps1 Tshz3 Tspan18 Tubb3 Twist1 Txlnb Txnrd3 Unc5c Uty Vav3 Vdr Vegfc Vit Vtn Xylt1 Zfhx4 Zic1

Down-regulated or lower (182):
Acp3, Ahr, Aldoc, Alox12, Amigo3, Apoe, Ar, Arid3b, Atp1b2, Atp2a3, Bcl6b, Casr, Ccn5, Cdh1, Chrdl1, Chrm4, Cldn6, Clvs2, Col1a2, Coro2a, Cyp26a1, Dbx1, Dcxr, Ddit4, Def6,
Dhrs3, Dnmt3b, Dok5, Ebf1, Echdc2, Egr1, Egr2, Elmo1, Enpp3, Eomes, Epcam, Epha1, Eps8, Ezr, Fabp3, Fah, Fezf1, Fezf2, Fgf10, Fgf5, Fhdc1, Foxh1, Foxo3, Fst, Gabra3,
Gabra4, Gbx2, Glp1r, Grb7, Gria3, Gsap, Gsn, Gstk1, Gstt1, Hand1, Hdac6, Hmgn5, Hmox1, Hmx3, Igfbp2, Il17rd, Iqgap1, Itgb5, Jarid2, Kcng4, Kcnj3, Kiss1, Krtap5-3, Lad1, Lama5,
Ldb2, Lix1, Lrp11, Lsr, Magel2, Magi2, Mapk13, Meg3, Mgarp, Mid1ip1, Mir127, Mir134, Mir154, Mir300, Mir302a, Mir302b, Mir302c, Mir302d, Mir367, Mir377, Mir380, Mir382, Mir410, Mir433, Mir485,
Mir487b, Mir539, Mir543, Mir665, Mir668, Mmp25, Mpzl2, Nanog, Ndrg2, Nkx1-2, Nptx1, NR1I4, Olfml2a, Olig3, Onecut3, Otud6a, Otx2, Pax2, Pcdh1, Pcsk1n, Pcyt1b, Pdzd4, Penk, Perp, Pfkl,
Phox2a, Pim2, Plcg2, Plcxd1, Pls3, Pnpla3, Pou5f1, Ppp1r1b, Prss8, Rbpms2, Rhpn2, Rnase1, Rnf128, Ror1, Rxrg, S100a1, Sall4, Sdsl, Sema3g, Sema4f, Sfn, Shisa6, Slc16a3, Slc27a2, Slc2a3,
Slc35f2, Slc38a5, Slc39a8, Slc6a1, Slc7a3, Slitrk3, Smtnl2, Snrpn, Snta1, Sox3, Spint1, Srgn, St14, Stx3, Svop, TAAR3P, Tcfl5, Terc, Tfcp2l1, Tfe3, Thy1, Tmem163, Tnfrsf19, Tnni2, Tubb4a,
Ucp2, Vgll3, Vrtn, Vstm2b, Wnt8a, Zmynd8, Zscan10
